Gene list: MAGED1
Species: Homo sapiens
Database: Harmonizome dataset LINCS L1000 CMAP CRISPR Knockout Consensus Signatures
Description: melanoma antigen family D1. This gene is a member of the melanoma antigen gene (MAGE) family. Most of the genes of this family encode tumor specific antigens that are not expressed in normal adult tissues except testis. Although the protein encoded by this gene shares strong homology with members of the MAGE family, it is expressed in almost all normal adult tissues. This gene has been demonstrated to be involved in the p75 neurotrophin receptor mediated programmed cell death pathway. Three transcript variants encoding two different isoforms have been found for this gene. [provided by RefSeq, Jul 2008] (NCBI Entrez Gene Database, 9500)
Link: https://ncbi.nlm.nih.gov/gene/9500
Set type: gene perturbation
Association: gene-gene associations by differential expression of gene A following perturbation of gene B
Measurement: gene expression by L1000 assay

Increased expression (250):
ATP6V1D, MAL, S100A9, S100A8, KLK6, S100A12, MAP7, NEBL, PI3, S100A7, RCAN1, SPRR3, CHI3L1, COG7, LCN2, IFI27, CEACAM5, PSMB9, ALDH5A1, ERAP2, IVNS1ABP, ADAM10, SLC2A3, CXCL8, TNFAIP3,
MBOAT2, CRNN, TARBP1, RGCC, FAR2, SNX10, MYH10, DDX11, HSP90AA1, RHOH, SLC5A6, PRUNE2, TYRP1, BBOX1, BCL2A1, CDC20, ATF3, MMP10, FCGR3B, STEAP1, SERPINI1, PODXL, IGFBP5, CXCL1, LXN,
PLBD1, KRT6A, PADI2, PIP5K1B, TREM1, SELENOP, SELL, FMO4, B3GNT2, CDH1, MEN1, MMP12, CALML3, RARRES1, PTPRN2, EAF2, GCA, GPM6B, XPO7, TUBB2A, CD200, MNDA, STIMATE, TUBB2B, ABCG2,
CEACAM6, BLVRB, ITM2A, DHTKD1, MMP8, GDI2, KYNU, LY6D, ALOX5AP, CXADR, HILPDA, ALDH3A1, FRS2, AUTS2, SKAP2, GAB2, CRISP3, MTHFD1, RHCG, SERPINB4, HSPD1, BTN3A3, SCNN1A, SPRR1B, DEFB4A,
SLC6A1, H2AZ2, KLK8, CCL4, EPHB2, SLC4A1, RUBCNL, LAPTM5, GNA13, HBB, KLK13, CEMIP, ZMAT3, PMEL, SLC2A1, ANKRD13C-DT, TNFAIP6, SPRR2B, CRCT1, LCP2, LCP1, ANXA3, PLP1, PDE4B, ARG1,
FZD5, PPBP, SATB2, S100P, NAV3, AGPS, AMMECR1, ERBB3, ABHD5, DHRS9, BEX1, ST3GAL6, KCNJ15, SPRR1A, CARMIL1, ADAT1, KRT13, KLK10, GCH1, SLPI, MAGI2, TRIB2, SPON1, HBD, TGM3,
KLK7, PUF60, COBL, COPS7A, RANBP9, FMO1, KCNJ2, ADM, GPHN, CHAC1, CSTA, GPR65, HCP5, TAP1, CDK14, TICAM1, MYO1C, VNN2, PALS1, ENO2, NFYA, HSPA6, ACKR3, GNG7, DEFB1,
HS2ST1, RPP40, FABP5, MS4A3, RIDA, ACOT13, APOBEC3A, EXOC5, MED6, H2AC6, RALB, SLC22A4, HSPA2, TAF9B, GLO1, BPGM, EIF1AY, HCRT, KRT6B, CEACAM8, KLF6, MX1, MYB, TYR, GPR37,
APOLD1, VRK2, TMOD1, CFDP1, OGA, SNCA, ZDHHC14, SOX10, CA2, UBQLN2, CLCA4, GBP1, AZIN1, GLUL, XRCC5, ASCL1, CAST, NKX2-2, ANXA1, SERPINB1, PTPRZ1, MED8, NCF2, MYO5A, FAM171A1,
EMP2, SCEL, ELL2, VLDLR, FABP7, CARHSP1, LHPP, RBM25, ENPP4, OPHN1, RGS1, MAPK14, NOD2, UBE2L6, ERMAP, SLC39A9, IRF1, BPHL, SEMA4D, DNTT, PROM1, MAP2K6, CTNNB1, SET, LAMP3

Decreased expression (249):
AMIGO2, BAD, NFATC3, TGFB1, HPGD, SLIT2, FST, AMDHD2, ELK3, AKR1B1, PMP22, GGT1, TPSAB1, PDGFC, PLK1, METRN, IGFBP1, AGR2, TGFB1I1, MDK, CCL19, GLS, MYH11, GGTLC1, OSR2,
CDCA4, DACH1, TACC3, TIMP1, RAMP1, ABHD3, COMP, DSE, ADAM9, FZD2, MAEA, FBLN1, ABCC3, MFAP5, CST3, RNASE1, SLC75A1, FBLN2, FIS1, PEG10, TOB1, MT1E, EMP3, TBC1D9, IKBKE,
STXBP2, GNA11, LPCAT1, MGLL, CAMKK2, C4BPA, TWF2, CFD, GOLGA8A, CCNG2, FSD1, PDGFRA, LY6E, DGKZ, SRC, HOXC6, HHEX, TFPI, MAOA, HAUS3, SLC25A6, COL14A1, HSD17B2, FLNA, PRKCSH,
BSG, ACSL3, XIC, ACSL4, MRPS12, ANPEP, LGR4, PDLIM4, ESR1, TCIM, ENC1, TSPAN4, PLXND1, PYCARD, ZBTB18, ARHGEF40, DAPK1, SNX7, CCDC92, NSMF, PID1, NUPR1, SLC38A1, COL6A2, KLHDC2,
IGFBP2, PLTP, LGALS1, PEG3, LTBP4, TNNI2, PDLIM7, NELL1, THBS1, G6PD, STK39, PRKACB, EVA1B, NNMT, SCARB1, SMAD7, TMEM70, GALNT6, ARL6IP4, STAB1, OLFM4, DNMT1, UBE2S, LIMS1, ITGBL1,
RBPMS, MICALL2, ADH1B, RABAC1, FBP1, NOTCH1, MTUS1, LIMCH1, AKT1, ACTN4, AGPAT2, MBOAT7, NEDD4L, LTBP2, EFHD2, TAGLN, KLF10, CRIM1, NT5E, MAP4K3, FNDC3B, KRAS, CCNA1, TPM2, SFRP1,
SGK1, ATP5F1D, PTPN13, FILIP1L, ACVR1, SEC24D, PXDC1, TMEM165, NUDT11, DKK1, DCAF15, TM4SF4, PLPP3, GAREM1, CRLF1, TOX3, SPINK1, DNAJA3, RNF6, AXL, RAPSN, EFNA1, RGS13, TIMP3, C3,
EOLA1, SLC30A1, APOD, LSM5, ISYNA1, MMP7, TENT4A, RIN2, TRIM28, KRT7, RRAGA, TMC5, NKX3-1, ANXA10, EOLA2, PDGFRL, COPE, MGAT4B, CERS4, SYNM, VTCN1, SDC4, SGCE, FBN2, CARD10,
THOC6, NUSAP1, GPX4, PON3, PRPF4, SLC20A1, TENT5A, CROCCP2, PIK3R1, TNC, CRYBG1, TFPI2, FAM3C, CXCL14, LRP12, EPB41L4B, MXD4, UBE2M, SEMA3C, EXT1, SOCS1, IGF2BP3, LOX, MT1H, EIF1AX,
SDC2, CLEC3B, PPP1R3C, ANXA5, SCAF11, CP, CTSD, PLXNA1, SERPINF1, CASP8, C2CD2, TBL1X, CEBPA, PPP4C, CRIP2, CAVIN3, ELAPOR1, MT1G, PNKP, ID1, DAB2, SYNC, NPM3, EXOSC4
